Set: CPC011 HT29 6H-tegaserod-10.0
Species: Homo sapiens
Database: Enrichr library LINCS L1000 Chem Pert
Set type: genes differentially expressed after treatment with a drug or compound
Resource: https://clue.io/

Up-regulated or higher (123):
ABCD3 ABR ACSF2 ACTG1 ADA ADH5 ADRA2A ADRA2B AK2 ALDH18A1 ALMS1 ANP32A AP2S1 APOE ARHGAP28 ARHGEF3 ARID5B ASIC2 ASRGL1 ATG10 ATP11A ATP6V1E1 BATF BCR BHMT
BOP1 C1QB C5 CA12 CA14 CACNG4 CACNG5 CALU CAPN10 CASP1 CBFA2T2 CCL25 CCR9 CD33 CD44 CDADC1 CDH3 CDHR1 CELF3 CEP76 CETN1 CLDN7 CNTN1 COL1A1 COL8A2
COLQ COQ8A CPD CTRB2 DCAF10 DDX18 DDX23 DGCR11 DICER1 DLEC1 DLGAP4 DPM2 DSG2 DUSP5 EDA2R EMC7 ERLIN1 ESR1 FAIM FAM149B1 FBXL12 FDFT1 FOXF1 FZD1 GLP2R
GNS GPR107 GTF2H2B GULP1 HINT1 HLF HNF4G HOMER2 HSD17B11 HSPG2 IFNGR1 INHBE ITPR1 JPT2 JUN KIF5C LAP3 LOXL3 LSM14A MAP3K7 MNAT1 MVB12B NAXD NOTCH1 NPFFR1
NPTN OR2B2 PHKB PLCE1 PTK2B RAC2 REEP5 REG1CP RHOV SH3BP5 SLC27A3 SMC1A SMYD3 SORBS3 SOX11 SYK TAX1BP1 TCERG1 TRIM13 UBE2C UBQLN2 UTP14A VWA7

Down-regulated or lower (28):
- AAGAB (alpha and gamma adaptin binding protein)
- ACOT7 (acyl-CoA thioesterase 7)
- ADGRB3 (adhesion G protein-coupled receptor B3)
- ALDOA (aldolase, fructose-bisphosphate A)
- ANAPC5 (anaphase promoting complex subunit 5)
- ANXA2 (annexin A2)
- B3GNT3 (UDP-GlcNAc:betaGal beta-1,3-N-acetylglucosaminyltransferase 3)
- CAPRIN1 (cell cycle associated protein 1)
- CASKIN2 (CASK interacting protein 2)
- CD320 (CD320 molecule)
- COPB2 (coat protein complex I subunit beta 2)
- CSGALNACT2 (chondroitin sulfate N-acetylgalactosaminyltransferase 2)
- DAXX (death domain associated protein)
- EED (embryonic ectoderm development)
- FAT1 (FAT atypical cadherin 1)
- GPRASP3 (G protein-coupled receptor associated sorting protein family member 3)
- GYG2 (glycogenin 2)
- HDAC6 (histone deacetylase 6)
- ICAM3 (intercellular adhesion molecule 3)
- KAZN (kazrin, periplakin interacting protein)
- KCNJ12 (potassium inwardly rectifying channel subfamily J member 12)
- MAN2B1 (mannosidase alpha class 2B member 1)
- PAH (phenylalanine hydroxylase)
- PIGF (phosphatidylinositol glycan anchor biosynthesis class F)
- PLCB3 (phospholipase C beta 3)
- STAT5B (signal transducer and activator of transcription 5B)
- TGM1 (transglutaminase 1)
- TGM2 (transglutaminase 2)
